# CRCGN015_MCF10A_48H:E15

Organism: Homo sapiens
Source: Harmonizome dataset Carcinogenome Chemical Perturbation Carcinogenicity Signatures
Set type: small molecule perturbation
Association: gene-small molecule perturbation associations by differential expression of gene following small molecule perturbation
Measurement: gene expression by L1000 assay

bisphenol-a 11.11 um perturbation at 48 h in MCF10A (Carcinogenome)

Increased expression (104):
PRKCQ, TIAM1, NOSIP, MINDY1, GPR20, CENPX, CSK, PTCD2, PPCDC, TBCCD1, PRKX, PRMT7, NUDT2, SMN2, ENOSF1, IL32, NUDT9, INTS3, MFAP2, CCKBR, TSEN2, GZMB, PIBF1, CDH11, RAB17,
BEX3, MAD2L1, GZMA, SDHAF3, THBD, SMARCE1, FYB1, THAP1, C1QA, PAGR1, AVIL, GBP2, GMEB1, FGL2, TBCC, BNC2, TPBG, CCDC170, TACO1, DTWD1, ICE2, IGFBP4, COX11, CD1B, THUMPD2,
SERPINB4, SLC1A5, CCNL2, RPAIN, SLCO2A1, ANAPC10, DDX60, COL18A1, PKIG, ABCF3, CD96, TIRAP, NQO2, KAT2A, CZIB, DMWD, EXOSC5, TBX21, OBI1, PFN2, GPN2, ITK, ETAA1, LIME1, FCGR3B,
CDC50A, ANKMY2, CD3E, ATG5, WDR73, EVI2A, RASIP1, LCK, CD3D, GZMH, BCCIP, AATF, GADD45G, MAN2C1, KIF18B, CCR5, MANEA, SPC25, PSAT1, KAT2B, SUPT4H1, POLR1B, EEF1A2, PSMC3IP, GFOD1,
TIMM44, LY96, PPBP, NUBP2

Decreased expression (112):
PCNA, HSPA1A, VIM, YARS2, DNM1L, YME1L1, IGFBP7, CHIC2, SLC35F2, GNAS, MAPK13, IDH3B, MAP4K4, ATP5F1E, MSMO1, UXS1, NENF, KRT14, SEC23B, FKBP1C, HMG20B, SLC25A3, GNA11, G3BP1, LDHB,
NELFCD, ABI1, SNX5, PANK2, CALM2, SINHCAF, ATG3, WASHC4, HEATR1, PRNP, PLK3, SEC61A2, ERGIC2, HSPA1B, DYNLL1, KRT7, ATP9A, ALDH7A1, OTUD3, DDRGK1, PCDH9, BMS1, MICAL1, CRNKL1, SPARC,
MAP3K1, SLC12A6, KIF5B, CTPS1, TXNRD3, MPHOSPH8, FRMD4B, APH1B, KBTBD11, TUBA1C, CSE1L, ROPN1B, RPN2, OAT, FKBP6, RAN, CCL21, SNRPB, PYGB, TACSTD2, ACOT2, PIGV, RSRC2, GLOD4, WAC,
DDX3Y, CENPU, SMARCA2, H2AZ1, HDAC7, TGFBRAP1, LOC114841035, CALML5, SCRN1, KIF16B, ATRN, UPF2, COX6A1, DHTKD1, AACS, ACTR3, MKKS, ANKRD27, PLCB4, TDRD7, TFE3, ST14, THNSL2, TNFRSF10B, CDK2AP1,
KIN, PRPF18, DENR, GINS1, ELF5, MDH1, CCL18, CDC123, CHKA, PDCL3, TAOK3, UAP1L1
